Organism: Homo sapiens
Source: Enrichr library LINCS L1000 Chem Pert
Set type: genes differentially expressed after treatment with a drug or compound
Resource: https://clue.io/

Up-regulated or higher (59):
ADAM22, ADCY9, AFF1, AGPAT2, ANO10, BEX4, CBLL1, CDK10, COCH, DDX28, EHD2, EID1, EPS15, FLJ42627, FZD9, GFPT1, HSPG2, HUNK, HYOU1, IL17RC, IQCH, KCND3, KDR, KIAA0040, KRIT1,
LOC145678, LSM14A, MAB21L1, MARS1, MRFAP1L1, MRM1, MYO10, NCOA3, NPAS2, NPHP4, NPY, NR4A3, NRP1, NSUN6, PHC1, PMEPA1, PPFIBP2, PPIA, PPID, PRDM5, PRKCI, PRNP, PTGES, SYNRG, TADA3,
TCF12, TFPI, TGM3, TNFAIP8, TRAM2, WASHC3, YRDC, ZNF821, ZNF83

Down-regulated or lower (82):
H4C4, FXYD5, GPC1, CCL5, KIAA0753, HLA-DMA, NALF2, AGL, CARMIL1, CPNE6, ILK, ADM, FGF5, CHMP1B, SMNDC1, BLCAP, HNRNPH2, FAM149B1, AKR1A1, AP4E1, HCG4, BABAM2, EHMT1, CREB1, GCAT,
AMZ2, AMACR, CENPS, TSPAN4, AKAP13, DYNC2LI1, CLEC4M, C11orf71, SLC5A6, ARRB2, C2, IL4R, MMP1, CDC40, APBB2, CD84, ACSBG1, F11R, CLN8, ASPH, UBE2J1, AKIRIN2-AS1, COL10A1, SH3BP5, LINC01565,
EPHA3, AQP1, GGA1, BHLHE40, UBE3C, PRCP, ALG12, TARBP1, EML3, CLDN7, PLK1, IFT122, DNAJC22, EEF1D, ATP13A3, CNPY2, CACNB1, ATXN2L, HLA-DRA, CDC14B, CUL5, ASIC2, BCLAF1, IMPG1, PLS1,
BAIAP3, C1orf115, ASAP3, WNT6, TCERG1, PSMD9, CCDC25

Gene list: CPC013 HA1E 6H-s1107-10.0
